# CPC006 HEPG2 6H-peitc-10.0

Organism: Homo sapiens
Source: Enrichr library LINCS L1000 Chem Pert
Set type: genes differentially expressed after treatment with a drug or compound
Resource: https://clue.io/

Up-regulated or higher (57):
- ATP8A1 (ATPase phospholipid transporting 8A1)
- MLLT11 (MLLT11 transcription factor 7 cofactor)
- BNC2 (basonuclin zinc finger protein 2)
- DNASE1L1 (deoxyribonuclease 1 like 1)
- EPHA3 (EPH receptor A3)
- HSP90B1 (heat shock protein 90 beta family member 1)
- PTK2B (protein tyrosine kinase 2 beta)
- CEP72 (centrosomal protein 72)
- GAS2 (growth arrest specific 2)
- LHPP (phospholysine phosphohistidine inorganic pyrophosphate phosphatase)
- IGHM (immunoglobulin heavy constant mu)
- CACFD1 (calcium channel flower domain containing 1)
- HSPH1 (heat shock protein family H (Hsp110) member 1)
- ZNF586 (zinc finger protein 586)
- ERLIN1 (ER lipid raft associated 1)
- CGREF1 (cell growth regulator with EF-hand domain 1)
- SMC1A (structural maintenance of chromosomes 1A)
- GORASP2 (golgi reassembly stacking protein 2)
- B3GALT1 (beta-1,3-galactosyltransferase 1)
- CDK6 (cyclin dependent kinase 6)
- ERGIC3 (ERGIC and golgi 3)
- EHMT1 (euchromatic histone lysine methyltransferase 1)
- CENPM (centromere protein M)
- SZRD1 (SUZ RNA binding domain containing 1)
- B9D2 (B9 domain containing 2)
- EGOT (eosinophil granule ontogeny transcript)
- STX1A (syntaxin 1A)
- PMM2 (phosphomannomutase 2)
- AP1M2 (adaptor related protein complex 1 subunit mu 2)
- NREP (neuronal regeneration related protein)
- PHGDH (phosphoglycerate dehydrogenase)
- CD84 (CD84 molecule)
- CASP1 (caspase 1)
- AHNAK (AHNAK nucleoprotein)
- ARHGAP12 (Rho GTPase activating protein 12)
- HNRNPH2 (heterogeneous nuclear ribonucleoprotein H2)
- BSPRY (B-box and SPRY domain containing)
- CDHR1 (cadherin related family member 1)
- BCR (BCR activator of RhoGEF and GTPase)
- SYNGR3 (synaptogyrin 3)
- APBB2 (amyloid beta precursor protein binding family B member 2)
- HEBP1 (heme binding protein 1)
- REEP5 (receptor accessory protein 5)
- DICER1 (dicer 1, ribonuclease III)
- ELOC (elongin C)
- SLC5A6 (solute carrier family 5 member 6)
- CRY2 (cryptochrome circadian regulator 2)
- CA4 (carbonic anhydrase 4)
- FAM30A (family with sequence similarity 30 member A)
- ABCA5 (ATP binding cassette subfamily A member 5)
- HLTF (helicase like transcription factor)
- ABHD4 (abhydrolase domain containing 4, N-acyl phospholipase B)
- NRXN2 (neurexin 2)
- HLF (HLF transcription factor, PAR bZIP family member)
- FN1 (fibronectin 1)
- SH3BP5 (SH3 domain binding protein 5)
- CCL5 (C-C motif chemokine ligand 5)

Down-regulated or lower (36):
ACAA2, ADAM17, ADRB3, ARID3B, ASAP3, ASCL1, BAD, BCAR3, COPS7B, COPS8, COPZ1, CREBBP, CRYZ, DCAF8, DDB2, FGA, GALNT10, GREM1, HESX1, HLA-F-AS1, IL6ST, INTS9, ISL1, KLHL23, KNG1,
NRF1, NRP1, NRSN2, NRTN, OTUB1, PRKG1, PRPF18, PTPN12, SMYD3, TM4SF1, TOX
